Silenced gene: EEIG2
Species: Homo sapiens
Database: CM4AI KOLF21J CRISPRi Gene Perturbation Atlas, Harmonizome

Up-regulated genes (233):
ACSBG1, ACSM1, ADGRL2, ADH1A, ADIPOR1, ADORA3, ADTRP, ALOX12B, AMBP, AMER2, AMIGO1, ANKK1, ANKRD40CL, ANXA2R, AP2A1, ARL14EPL, ARSF, ASCL1, B3GNT8, BRCA2, BSND, C2CD4A, C6orf58, CACNA1F, CACNG2,
CARD9, CATSPER3, CBFB, CBX6, CCN6, CCNA1, CCR6, CD19, CD27, CD86, CFAP119, CHDH, CLEC19A, CNOT10, COL6A2, CORO1C, CR2, CRB1, CSTA, CTSS, CTXND2, CYP27B1, CYSLTR1, DCDC1, DEGS2,
DHRS9, DLK1, DNAI7, DPRX, DRC7, DRD5, DUXB, DYTN, EBI3, ELAVL4, ENDOU, ENPP3, ERAS, ERICH6B, FCRL5, FITM1, FMO1, FMOD, FRMD7, FUT6, GDF11, GIPC3, GJA10, GLIPR1L2, GLT1D1,
GLYAT, GMFG, GOT1L1, GPBAR1, GPR21, GPR37L1, GPR52, GPR55, GPR75, GRIK4, GUCY1A1, H2BK1, HCRTR2, HNF1A, HSD17B13, HSF4, HSPA1L, HTR4, HTRA4, IL3RA, IRS2, ISL1, IZUMO1, IZUMO4, KAT5,
KCNJ10, KCNQ2, KLF9, KRT80, LAPTM5, LGALS4, LGR5, LIMS3, LOC122526780, LOC124904542, LOXHD1, LRFN5, LRG1, LRRC14B, LRRC24, LRRC46, LYAR, LYNX1, MAGIX, MCPH1, MDFIC2, METTL4, MIDEAS, MOS, MPP4,
MSH4, MSX2, MUC6, MUSTN1, MYADML2, MYO1G, NAPSA, NCCRP1, NFE2, NFKB1, NHSL1, NKX2-4, NLRP1, NLRP2, NPAS4, NR0B1, NT5DC4, OAZ3, OC90, OLFML1, OR10AG1, OR3A3, OR51I2, OR52R1, OXT,
P2RX4, P2RX5, PADI1, PANO1, PAPOLB, PI16, PLA2G4B, PLEKHG7, PNOC, PNPO, POF1B, POU3F3, PPP1R3A, PPP1R7, PRH2, PRPF38A, PRPH, PSMD14, PTGS1, PTPN22, PTPN7, PTPRQ, PXT1, REN, RGS21,
RLBP1, RNF17, RSPH4A, RTP3, RUNX2, SCN2B, SDE2, SELPLG, SEMA3G, SERPINA5, SETD1A, SH3GL3, SIGLEC9, SLC22A24, SLC45A2, SLC66A3, SLC6A18, SLC6A20, SMIM35, SPMAP2L, SPMIP1, SPOCK2, SRPX2, ST13, STMN3,
TBX1, TBX15, TBX20, TBXT, TCEA3, TCHH, TDO2, TLR1, TM4SF1, TM4SF19, TMED6, TMEM212, TMOD4, TRIM15, TXNDC8, UBE2L5, UROC1, USH1G, VAX2, VMA12, VWA7, WASF1, WDR72, WDR88, WFDC6,
WNT16, WNT8B, XCL1, ZC2HC1B, ZMYND10, ZNF320, ZNF654, ZSCAN30
